CPC005 HT29 24H-ca-074-me-10.0
Homo sapiens, Enrichr library LINCS L1000 Chem Pert

Set type: genes differentially expressed after treatment with a drug or compound
Resource: https://clue.io/

Up-regulated or higher (106):
- AOAH (acyloxyacyl hydrolase)
- USP14 (ubiquitin specific peptidase 14)
- TMEM258 (transmembrane protein 258)
- EP300 (EP300 lysine acetyltransferase)
- CD84 (CD84 molecule)
- APOB (apolipoprotein B)
- CLN3 (CLN3 lysosomal/endosomal transmembrane protein, battenin)
- AGRN (agrin)
- DCAF11 (DDB1 and CUL4 associated factor 11)
- BNC2 (basonuclin zinc finger protein 2)
- HSPG2 (heparan sulfate proteoglycan 2)
- BCKDK (branched chain keto acid dehydrogenase kinase)
- BOP1 (BOP1 ribosomal biogenesis factor)
- GJB5 (gap junction protein beta 5)
- HLF (HLF transcription factor, PAR bZIP family member)
- ERLIN1 (ER lipid raft associated 1)
- ESR1 (estrogen receptor 1)
- ICAM3 (intercellular adhesion molecule 3)
- GFOD1 (Gfo/Idh/MocA-like oxidoreductase domain containing 1)
- ASF1A (anti-silencing function 1A histone chaperone)
- CHD3 (chromodomain helicase DNA binding protein 3)
- B3GALT1 (beta-1,3-galactosyltransferase 1)
- CYP3A43 (cytochrome P450 family 3 subfamily A member 43)
- CGGBP1 (CGG triplet repeat binding protein 1)
- C11ORF48
- AICDA (activation induced cytidine deaminase)
- RAC2 (Rac family small GTPase 2)
- ABCA1 (ATP binding cassette subfamily A member 1)
- ABHD5 (abhydrolase domain containing 5, lysophosphatidic acid acyltransferase)
- ACO2 (aconitase 2)
- ETF1 (eukaryotic translation termination factor 1)
- PTK2B (protein tyrosine kinase 2 beta)
- LOXL1 (lysyl oxidase like 1)
- RPAP1 (RNA polymerase II associated protein 1)
- FN1 (fibronectin 1)
- BAHCC1 (BAH domain and coiled-coil containing 1)
- RNH1 (ribonuclease/angiogenin inhibitor 1)
- MBNL2 (muscleblind like splicing regulator 2)
- CLDN7 (claudin 7)
- COPZ2 (coat protein complex I subunit zeta 2)
- KCND3 (potassium voltage-gated channel subfamily D member 3)
- CDHR1 (cadherin related family member 1)
- ERGIC3 (ERGIC and golgi 3)
- PCCB (propionyl-CoA carboxylase subunit beta)
- GNL3LP1 (G protein nucleolar 3 like pseudogene 1)
- CCNF (cyclin F)
- CNPY2 (canopy FGF signaling regulator 2)
- METTL4 (methyltransferase 4, N6-adenosine)
- CASKIN2 (CASK interacting protein 2)
- EXOSC5 (exosome component 5)
- NALF2 (NALCN channel auxiliary factor 2)
- NOC2L (NOC2 like nucleolar associated transcriptional repressor)
- AIF1 (allograft inflammatory factor 1)
- CREB1 (cAMP responsive element binding protein 1)
- PKP3 (plakophilin 3)
- POLD4 (DNA polymerase delta 4, accessory subunit)
- SYNGR3 (synaptogyrin 3)
- LOC100170939
- BCL10 (BCL10 immune signaling adaptor)
- CENPM (centromere protein M)
- AMZ2 (archaelysin family metallopeptidase 2)
- MIA2 (MIA SH3 domain ER export factor 2)
- ARAP2 (ArfGAP with RhoGAP domain, ankyrin repeat and PH domain 2)
- CLU (clusterin)
- GNAS (GNAS complex locus)
- CHN2 (chimerin 2)
- ITGAE (integrin subunit alpha E)
- B3GALT2 (beta-1,3-galactosyltransferase 2)
- PMM2 (phosphomannomutase 2)
- ALDOB (aldolase, fructose-bisphosphate B)
- SOX11 (SRY-box transcription factor 11)
- POLR2K (RNA polymerase II, I and III subunit K)
- LYRM1 (LYR motif containing 1)
- DLEC1 (DLEC1 cilia and flagella associated protein)
- APBB2 (amyloid beta precursor protein binding family B member 2)
- CD81 (CD81 molecule)
- ALOX5AP (arachidonate 5-lipoxygenase activating protein)
- SIKE1 (suppressor of IKBKE 1)
- ANKRD12 (ankyrin repeat domain 12)
- CEP135 (centrosomal protein 135)
- CD207 (CD207 molecule)
- ATP2B2 (ATPase plasma membrane Ca2+ transporting 2)
- C19orf53 (chromosome 19 open reading frame 53)
- HSPH1 (heat shock protein family H (Hsp110) member 1)
- ELK4 (ETS transcription factor ELK4)
- PROS1 (protein S)
- CBX6 (chromobox 6)
- C6orf62 (chromosome 6 open reading frame 62)
- ABAT (4-aminobutyrate aminotransferase)
- HEG1 (heart development protein with EGF like domains 1)
- GADD45B (growth arrest and DNA damage inducible beta)
- HSD17B12 (hydroxysteroid 17-beta dehydrogenase 12)
- INHBE (inhibin subunit beta E)
- SH3BP5 (SH3 domain binding protein 5)
- CCR9 (C-C motif chemokine receptor 9)
- ACVRL1 (activin A receptor like type 1)
- CIB2 (calcium and integrin binding family member 2)
- TCF12 (transcription factor 12)
- C6orf47 (chromosome 6 open reading frame 47)
- DSP (desmoplakin)
- AMT (aminomethyltransferase)
- AQP1 (aquaporin 1 (Colton blood group))
- GULP1 (GULP PTB domain containing engulfment adaptor 1)
- AASS (aminoadipate-semialdehyde synthase)
- WIPF2 (WAS/WASL interacting protein family member 2)
- HSP90AA1 (heat shock protein 90 alpha family class A member 1)

Down-regulated or lower (68):
- ABR (ABR activator of RhoGEF and GTPase)
- ACTL7A (actin like 7A)
- ADAM23 (ADAM metallopeptidase domain 23)
- AFF1 (ALF transcription elongation factor 1)
- AKR1C1 (aldo-keto reductase family 1 member C1)
- ALDH9A1 (aldehyde dehydrogenase 9 family member A1)
- ALDOA (aldolase, fructose-bisphosphate A)
- ARID3B (AT-rich interaction domain 3B)
- ATP6V1D (ATPase H+ transporting V1 subunit D)
- AURKA (aurora kinase A)
- BCAP29 (B cell receptor associated protein 29)
- BCAR3 (BCAR3 adaptor protein, NSP family member)
- BCL6 (BCL6 transcription repressor)
- CACNA1I (calcium voltage-gated channel subunit alpha1 I)
- CAPN9 (calpain 9)
- CCHCR1 (coiled-coil alpha-helical rod protein 1)
- CDC14A (cell division cycle 14A)
- CDC42 (cell division cycle 42)
- CDK1 (cyclin dependent kinase 1)
- CEP57 (centrosomal protein 57)
- CHIC2 (cysteine rich hydrophobic domain 2)
- CLEC1B (C-type lectin domain family 1 member B)
- COMMD8 (COMM domain containing 8)
- COPS7B (COP9 signalosome subunit 7B)
- COPS8 (COP9 signalosome subunit 8)
- CTSE (cathepsin E)
- DAPK3 (death associated protein kinase 3)
- DTX2 (deltex E3 ubiquitin ligase 2)
- ENPP1 (ectonucleotide pyrophosphatase/phosphodiesterase 1)
- FEZ2 (fasciculation and elongation protein zeta 2)
- FYN (FYN proto-oncogene, Src family tyrosine kinase)
- FZD10 (frizzled class receptor 10)
- GINS3 (GINS complex subunit 3)
- H2BC8 (H2B clustered histone 8)
- HTR3A (5-hydroxytryptamine receptor 3A)
- ID2 (inhibitor of DNA binding 2)
- IDUA (alpha-L-iduronidase)
- IKBKB (inhibitor of nuclear factor kappa B kinase subunit beta)
- INF2 (inverted formin 2)
- ING1 (inhibitor of growth family member 1)
- IPPK (inositol-pentakisphosphate 2-kinase)
- ITCH (itchy E3 ubiquitin protein ligase)
- KBTBD11 (kelch repeat and BTB domain containing 11)
- KLF3-AS1 (KLF3 antisense RNA 1)
- KLHL26 (kelch like family member 26)
- KYAT3 (kynurenine aminotransferase 3)
- LINC00339 (long independently transcribed non-coding RNA 339)
- MARF1 (meiosis regulator and mRNA stability factor 1)
- MARS1 (methionyl-tRNA synthetase 1)
- MOCS2 (molybdenum cofactor synthesis 2)
- NRSN2 (neurensin 2)
- NTRK2 (neurotrophic receptor tyrosine kinase 2)
- NUP133 (nucleoporin 133)
- OPRM1 (opioid receptor mu 1)
- OR10J1 (olfactory receptor family 10 subfamily J member 1)
- PEX1 (peroxisomal biogenesis factor 1)
- PGAM1 (phosphoglycerate mutase 1)
- PLCB3 (phospholipase C beta 3)
- PPP1R7 (protein phosphatase 1 regulatory subunit 7)
- PPP2R5D (protein phosphatase 2 regulatory subunit B'delta)
- PTPN21 (protein tyrosine phosphatase non-receptor type 21)
- PTPRF (protein tyrosine phosphatase receptor type F)
- QTGAL (queuosine-tRNA galactosyltransferase)
- RASA1 (RAS p21 protein activator 1)
- RETREG2 (reticulophagy regulator family member 2)
- RPS6KB1 (ribosomal protein S6 kinase B1)
- SLC26A1 (solute carrier family 26 member 1)
- SNTB2 (syntrophin beta 2)
